Set: AA-11-RO46_1uM
Species: Homo sapiens
Database: Harmonizome dataset NIBR DRUG-seq U2OS MoA Box Gene Expression Profiles
Description: Dose=1uM, Fascaplysin, DNA-Intercalating Drugs;CDC25B Inhibitors;CDK4/Cyclin D1 Inhibitors;CDK6 Inhibitors targeting CCND1, CDK4, CDK6 (Novartis, 73293)
Link: https://pubchem.ncbi.nlm.nih.gov/compound/73293
Set type: drug perturbation
Association: gene-drug perturbation associations by differential expression of gene following drug perturbation
Measurement: gene expression by RNA-seq

Increased expression (4):
TNNT1 EEF1A2 CENPN CST3

Decreased expression (5):
- JPT1 (Jupiter microtubule associated homolog 1)
- RPL30 (ribosomal protein L30)
- RBP1 (retinol binding protein 1)
- AFF4 (ALF transcription elongation factor 4)
- KRT10 (keratin 10)
